Organism: Homo sapiens
Source: Enrichr library FANTOM6 lncRNA KD DEGs
Set type: genes differentially expressed after knockdown, knockout, mutation or overexpression of the named gene
Resource: https://fantom.gsc.riken.jp/6/

Down-regulated or lower (6):
NOP9 RPL39 S100A6 SEC61G SNHG19 SNORD60

Set: SNHG18-ASO_G0250786_AD_10-DEGs
